Set: GOLGA2
Species: Homo sapiens
Database: Harmonizome dataset CM4AI KOLF21J CRISPRi Gene Perturbation Atlas
Description: golgin A2. The Golgi apparatus, which participates in glycosylation and transport of proteins and lipids in the secretory pathway, consists of a series of stacked cisternae (flattened membrane sacs). Interactions between the Golgi and microtubules are thought to be important for the reorganization of the Golgi after it fragments during mitosis. This gene encodes one of the golgins, a family of proteins localized to the Golgi. This encoded protein has been postulated to play roles in the stacking of Golgi cisternae and in vesicular transport. Several alternatively spliced transcript variants of this gene have been described, but the full-length nature of these variants has not been determined. [provided by RefSeq, Feb 2010] (NCBI Entrez Gene Database, 2801)
Set type: gene perturbation
Association: gene-gene perturbation associations by differential expression of gene A following perturbation of gene B
Measurement: gene expression by RNA-seq

Increased expression (218):
PIGZ, PDIA2, INSM2, SLC35G5, CILP, RRAD, OSR2, UCP3, OR2J3, SULT1A4, TRIM15, PRELP, XPNPEP2, SIX2, AGTR1, SLC6A4, UCN, COLEC10, TRH, IZUMO3, SCGB3A1, LILRB3, OLFM4, SLC30A4, CRYGB,
CRYGA, ATOH8, CORO6, PRDM12, PRDM16, SULT6B1, LOC105378220, HES2, FABP12, LRRC10B, GRIA2, GYPB, MFAP5, SHCBP1L, GPR25, KCNRG, GFI1, OR1L6, MS4A18, TMEM132C, GPR6, KRABD1, LTB4R2, VN1R1, TMIGD1,
TMPRSS6, VSIG1, ABCA8, CNTN6, LTA, LTB, GBP6, TMOD4, CATSPERT, CATSPERH, CIMIP2C, THSD8, CFAP206, TBXT, GUCY1A1, LBHD2, ERO1A, GPR85, TAS1R1, VCX3A, VSX2, MAGEB1, C1orf87, KLHL31, ACTL8,
OR2A1, CPED1, SCARA5, SLC22A16, WNT11, HPR, MYOC, PRR18, PDE1B, PGC, REC114, GZMM, SLC22A25, LDHAL6B, GAS1, NRN1, KISS1, NXNL1, ZIM2, PSG6, GAGE10, RBBP8NL, FNDC9, CCDC152, OR8J1,
ADAM18, CABP7, PLEKHS1, RUFY4, ANKRD33, FGF17, EOMES, CST4, DLX2, CLEC6A, PCDHGA4, ZCCHC12, CHRNA6, RSPH10B, MAB21L1, TEKT1, ENDOU, CALHM1, PTHLH, IL21R, TIGD3, SCNN1B, NOX3, SIGLEC15, CLCA1,
GALNTL5, TCN1, IL37, GPR17, CD22, LANCL3, GALNT5, HLA-DQB2, TPRX1, CCDC89, FGF3, CFB, SLC10A6, KIAA1755, GOLGA8N, C22orf31, ITPKA, GRAPL, HTR4, NELL1, TGM6, APOL1, PF4V1, SMPD1, APOL6,
SNTN, TMC8, HLA-G, CADM3, ITGB1, SLC45A4, PWWP3B, C6orf89, MAMLD1, RAMP3, TNFRSF18, HORMAD2, ANKRD53, CALHM2, SPDYE2B, ZNF99, CYP2C8, ABCA9, NUAK1, RNF19B, EIF2S2, TENT4B, KIRREL3, FAM110A, FDPS,
GPR37, LRRC9, COX6C, NOP16, HERC5, NUF2, SKIDA1, NAT10, EPHA6, KIAA1958, CREG2, PIP5KL1, HBZ, HBA2, GSDMD, EMID1, HAS3, LRRC56, DNAI3, PRDM5, PGS1, GARS1, BRPF3, DIAPH3, SP8,
NEDD4L, GLG1, DHX9, PHYHIP, RLF, HIGD1A, COG4, GNA13, GRB10, HIVEP1, SKP1, RPS6KC1, FOXP2, NPNT, PTP4A3, RFXANK, ATP6AP1, PLEKHG6

Decreased expression (112):
RNASE6, CTRL, SACK1A, SLC6A1, FGF21, HLF, PCDHGB4, TMPRSS11F, NDRG1, TMEM151A, CXCL1, NR4A3, PODN, TPPP, FAM167B, CYP27B1, CACNG3, KCNK15, CACNG1, HSD17B13, AMBP, EIF2S3B, UBXN10, CTSF, CCDC198,
HLA-DMB, MESP1, ABCB1, ANKS4B, GPRASP3, CTAGE9, GATA4, PAGE4, PTP4A1, CNTFR, PITX3, KMO, CELA2B, SHD, HSH2D, PHLDA3, CST3, NAALADL2, G2E3, SPRYD7, DPY19L1, GFER, DENND2D, MRPL3, MAP2K6,
C5orf58, GUCY2D, TSSK6, CRYZL2P-SEC16B, NRG2, SPMIP9, SYT15B, CSRNP3, BORCS6, LACTB2, DIABLO, ZBTB38, CALCOCO2, POR, SIRT4, ENHO, PLOD1, TDRD5, UQCRQ, PTGES3, PARVA, BUD23, IER2, HPF1, DLG2,
LEKR1, PAQR6, ASB16, CDCP1, GPR78, AKAP1, USP35, H4C1, TPRN, UFSP2, PKN1, ADGRV1, FCF1, TMEM38A, RNASEL, BARX1, CUL9, ANP32B, CHCHD3, HGSNAT, POLA2, ZNF880, RDM1, DEF8, FURIN,
HAUS4, RAB11FIP4, RPUSD3, WDR70, TLCD3A, MAP3K4, HAGHL, RHNO1, SHLD2, RAB13, TSEN2, CEBPG
